# LJP008 MCF7 24H-GSK-461364-3.33

Organism: Homo sapiens
Source: Enrichr library LINCS L1000 Chem Pert
Set type: genes differentially expressed after treatment with a drug or compound
Resource: https://clue.io/

Up-regulated or higher (63):
GPER1, SDC2, PRKCH, CLEC3B, CCR7, FBLN1, MT1HL1, CTSV, RAB29, STK17A, MVP, MT1H, GPX3, ELP1, IFI27, MMP7, MT1E, SERPINA5, HYAL1, ADIPOR2, MT1X, ZNF91, RBP1, COCH, RAD23B,
TIMM17B, TOMM34, FHL1, COLEC12, BIRC2, CSRP2, LIMA1, TCL1A, ARHGEF3, AOC1, AKR1C2, BAG2, MAN1A1, OSBPL8, IL7R, SLC7A5, KRT17, PTGIS, ZIC1, GPR171, DLK1, PLA2G2A, MT1F, PTHLH, DHRS7,
SERPINA3, LCN2, ALAS2, TRAC, SELENOP, LEF1, CCN5, MT1G, ANPEP, SPRR3, TIMP3, HDDC2, PKP1

Down-regulated or lower (65):
- KCNJ2 (potassium inwardly rectifying channel subfamily J member 2)
- SLC1A1 (solute carrier family 1 member 1)
- FCGR1BP (Fc gamma receptor Ib, pseudogene)
- FOSL2 (FOS like 2, AP-1 transcription factor subunit)
- HAL (histidine ammonia-lyase)
- CTSG (cathepsin G)
- CXCL10 (C-X-C motif chemokine ligand 10)
- CCNE2 (cyclin E2)
- SCAND1 (SCAN domain containing 1)
- SLC2A3 (solute carrier family 2 member 3)
- IER5 (immediate early response 5)
- MAPT (microtubule associated protein tau)
- SRD5A1 (steroid 5 alpha-reductase 1)
- CXCL9 (C-X-C motif chemokine ligand 9)
- SERPINA1 (serpin family A member 1)
- CHIC2 (cysteine rich hydrophobic domain 2)
- NAMPT (nicotinamide phosphoribosyltransferase)
- SCD (stearoyl-CoA desaturase)
- ELANE (elastase, neutrophil expressed)
- BCL6 (BCL6 transcription repressor)
- NOL3 (nucleolar protein 3)
- MEF2C (myocyte enhancer factor 2C)
- STAT1 (signal transducer and activator of transcription 1)
- RRM2 (ribonucleotide reductase regulatory subunit M2)
- CXADR (CXADR cell adhesion molecule)
- COL5A2 (collagen type V alpha 2 chain)
- FABP7 (fatty acid binding protein 7)
- CDCA4 (cell division cycle associated 4)
- ACSL1 (acyl-CoA synthetase long chain family member 1)
- ATP10B (ATPase phospholipid transporting 10B (putative))
- LRIG1 (leucine rich repeats and immunoglobulin like domains 1)
- MXRA5 (matrix remodeling associated 5)
- CPD (carboxypeptidase D)
- NAV2 (neuron navigator 2)
- DUSP2 (dual specificity phosphatase 2)
- SEMA5A (semaphorin 5A)
- NNMT (nicotinamide N-methyltransferase)
- CCNF (cyclin F)
- IGL (immunoglobulin lambda locus)
- DPY19L1 (dpy-19 like C-mannosyltransferase 1)
- CDC42EP3 (CDC42 effector protein 3)
- PTPRC (protein tyrosine phosphatase receptor type C)
- CDKN2C (cyclin dependent kinase inhibitor 2C)
- RAB31 (RAB31, member RAS oncogene family)
- HNRNPD (heterogeneous nuclear ribonucleoprotein D)
- HHEX (hematopoietically expressed homeobox)
- CXCL8 (C-X-C motif chemokine ligand 8)
- N4BP2L2 (NEDD4 binding protein 2 like 2)
- SHC1 (SHC adaptor protein 1)
- MAFF (MAF bZIP transcription factor F)
- CDK1 (cyclin dependent kinase 1)
- SULF1 (sulfatase 1)
- MBP (myelin basic protein)
- COL3A1 (collagen type III alpha 1 chain)
- ADCY2 (adenylate cyclase 2)
- CHI3L1 (chitinase 3 like 1)
- GSTT2 (glutathione S-transferase theta 2 (gene/pseudogene))
- VEGFA (vascular endothelial growth factor A)
- AZU1 (azurocidin 1)
- CYP4B1 (cytochrome P450 family 4 subfamily B member 1)
- PLS1 (plastin 1)
- IRS2 (insulin receptor substrate 2)
- MNDA (myeloid cell nuclear differentiation antigen)
- LOXL2 (lysyl oxidase like 2)
- NREP (neuronal regeneration related protein)
